Set: CPC014 PC3 6H-BRD-K56343971-10.0
Species: Homo sapiens
Database: Enrichr library LINCS L1000 Chem Pert
Set type: genes differentially expressed after treatment with a drug or compound
Resource: https://clue.io/

Up-regulated or higher (47):
- ABR (ABR activator of RhoGEF and GTPase)
- ADH5 (alcohol dehydrogenase 5 (class III), chi polypeptide)
- AGL (amylo-alpha-1,6-glucosidase and 4-alpha-glucanotransferase)
- ANAPC5 (anaphase promoting complex subunit 5)
- APOBEC3A (apolipoprotein B mRNA editing enzyme catalytic subunit 3A)
- ARHGAP12 (Rho GTPase activating protein 12)
- ASRGL1 (asparaginase and isoaspartyl peptidase 1)
- ATF2 (activating transcription factor 2)
- AURKA (aurora kinase A)
- C2CD5 (C2 calcium dependent domain containing 5)
- CBLL1 (Cbl proto-oncogene like 1)
- CDH3 (cadherin 3)
- CLCNKB (chloride voltage-gated channel Kb)
- CPA4 (carboxypeptidase A4)
- CPNE6 (copine 6)
- DYNC2LI1 (dynein cytoplasmic 2 light intermediate chain 1)
- EPOR (erythropoietin receptor)
- GAB2 (GRB2 associated binding protein 2)
- GALR2 (galanin receptor 2)
- GRID2 (glutamate ionotropic receptor delta type subunit 2)
- GYS1 (glycogen synthase 1)
- HAVCR1 (hepatitis A virus cellular receptor 1)
- HEMK1 (HemK methyltransferase 1, mitochondrial release factors N(5)-glutamine)
- HTR3A (5-hydroxytryptamine receptor 3A)
- HUS1 (HUS1 checkpoint clamp component)
- IDH3A (isocitrate dehydrogenase (NAD(+)) 3 catalytic subunit alpha)
- IGF1R (insulin like growth factor 1 receptor)
- ITGA4 (integrin subunit alpha 4)
- JUN (Jun proto-oncogene, AP-1 transcription factor subunit)
- KCNK5 (potassium two pore domain channel subfamily K member 5)
- KCNMA1 (potassium calcium-activated channel subfamily M alpha 1)
- KRT12 (keratin 12)
- MAPKBP1 (mitogen-activated protein kinase binding protein 1)
- MVB12B (multivesicular body subunit 12B)
- NFIB (nuclear factor I B)
- NOS3 (nitric oxide synthase 3)
- NPM1 (nucleophosmin 1)
- NSUN5 (NOP2/Sun RNA methyltransferase 5)
- NTRK1 (neurotrophic receptor tyrosine kinase 1)
- P2RY14 (purinergic receptor P2Y14)
- P2RY2 (purinergic receptor P2Y2)
- RBCK1 (RANBP2-type and C3HC4-type zinc finger containing 1)
- RBM15B (RNA binding motif protein 15B)
- SLC27A3 (solute carrier family 27 member 3)
- SNCA (synuclein alpha)
- ZNF329 (zinc finger protein 329)
- ZWINT (ZW10 interacting kinetochore protein)

Down-regulated or lower (49):
- DPYSL3 (dihydropyrimidinase like 3)
- RFC2 (replication factor C subunit 2)
- ZNF91 (zinc finger protein 91)
- ETF1 (eukaryotic translation termination factor 1)
- DSP (desmoplakin)
- ATP2C1 (ATPase secretory pathway Ca2+ transporting 1)
- CALM1 (calmodulin 1)
- ESRRA (estrogen related receptor alpha)
- CALCB (calcitonin related polypeptide beta)
- CAPRIN1 (cell cycle associated protein 1)
- C3 (complement C3)
- CALML5 (calmodulin like 5)
- KLHL21 (kelch like family member 21)
- COL11A2 (collagen type XI alpha 2 chain)
- CALML4 (calmodulin like 4)
- SSTR3 (somatostatin receptor 3)
- SLC19A4P (solute carrier family 19 member 4, pseudogene)
- ZNF586 (zinc finger protein 586)
- MELK (maternal embryonic leucine zipper kinase)
- CTTN (cortactin)
- ATXN7L1 (ataxin 7 like 1)
- ELK4 (ETS transcription factor ELK4)
- LMO4 (LIM domain only 4)
- HSPH1 (heat shock protein family H (Hsp110) member 1)
- HIC2 (HIC ZBTB transcriptional repressor 2)
- ERG (ETS transcription factor ERG)
- PLP1 (proteolipid protein 1)
- TUBB6 (tubulin beta 6 class V)
- CLDN7 (claudin 7)
- PLXNA1 (plexin A1)
- LHX1 (LIM homeobox 1)
- TLCD3A (TLC domain containing 3A)
- TP53BP2 (tumor protein p53 binding protein 2)
- SMG7-AS1 (SMG7 antisense RNA 1)
- RGS5 (regulator of G protein signaling 5)
- EGFL6 (EGF like domain multiple 6)
- KXD1 (KxDL motif containing 1)
- COL8A1 (collagen type VIII alpha 1 chain)
- DHRS2 (dehydrogenase/reductase 2)
- IGHM (immunoglobulin heavy constant mu)
- FOXM1 (forkhead box M1)
- CYLD (CYLD lysine 63 deubiquitinase)
- RNASEH2A (ribonuclease H2 subunit A)
- PLS3 (plastin 3)
- ARID5B (AT-rich interaction domain 5B)
- RPL18 (ribosomal protein L18)
- CLEC16A (C-type lectin domain containing 16A)
- ENSA (endosulfine alpha)
- FBXO21 (F-box protein 21)
